Gene list: CPC006 A673 6H-BRD-K73261812-10.0
Species: Homo sapiens
Database: Enrichr library LINCS L1000 Chem Pert
Set type: genes differentially expressed after treatment with a drug or compound
Resource: https://clue.io/

Up-regulated or higher (118):
- AAK1 (AP2 associated kinase 1)
- ADAMTS7 (ADAM metallopeptidase with thrombospondin type 1 motif 7)
- ADCY2 (adenylate cyclase 2)
- ADH5 (alcohol dehydrogenase 5 (class III), chi polypeptide)
- AP2S1 (adaptor related protein complex 2 subunit sigma 1)
- ARHGAP33 (Rho GTPase activating protein 33)
- ARID4B (AT-rich interaction domain 4B)
- ARIH1 (ariadne RBR E3 ubiquitin protein ligase 1)
- ASB4 (ankyrin repeat and SOCS box containing 4)
- ASGR1 (asialoglycoprotein receptor 1)
- ASMT (acetylserotonin O-methyltransferase)
- ASRGL1 (asparaginase and isoaspartyl peptidase 1)
- ATP2B2 (ATPase plasma membrane Ca2+ transporting 2)
- AURKA (aurora kinase A)
- B9D2 (B9 domain containing 2)
- BCKDK (branched chain keto acid dehydrogenase kinase)
- BCL10 (BCL10 immune signaling adaptor)
- BCL2L14 (BCL2 like 14)
- BTF3P11 (basic transcription factor 3 pseudogene 11)
- C2CD5 (C2 calcium dependent domain containing 5)
- C5 (complement C5)
- CA14 (carbonic anhydrase 14)
- CBLL1 (Cbl proto-oncogene like 1)
- CCL25 (C-C motif chemokine ligand 25)
- CCNB1 (cyclin B1)
- CD3G (CD3 gamma subunit of T-cell receptor complex)
- CD44 (CD44 molecule (IN blood group))
- CDH3 (cadherin 3)
- CDHR1 (cadherin related family member 1)
- CFAP68 (cilia and flagella associated protein 68)
- CHD8 (chromodomain helicase DNA binding protein 8)
- CMPK1 (cytidine/uridine monophosphate kinase 1)
- COCH (cochlin)
- CPNE3 (copine 3)
- CROCC (ciliary rootlet coiled-coil, rootletin)
- CRTC1 (CREB regulated transcription coactivator 1)
- CRTC3 (CREB regulated transcription coactivator 3)
- CRY2 (cryptochrome circadian regulator 2)
- CRYGC (crystallin gamma C)
- CTF1 (cardiotrophin 1)
- CUL4B (cullin 4B)
- CYP2W1 (cytochrome P450 family 2 subfamily W member 1)
- DCAF10 (DDB1 and CUL4 associated factor 10)
- DDX31 (DEAD-box helicase 31)
- DEFB1 (defensin beta 1)
- DNAH9 (dynein axonemal heavy chain 9)
- DNTTIP2 (deoxynucleotidyltransferase terminal interacting protein 2)
- DRD2 (dopamine receptor D2)
- DYNC1LI2 (dynein cytoplasmic 1 light intermediate chain 2)
- DYNC2LI1 (dynein cytoplasmic 2 light intermediate chain 1)
- DYRK1B (dual specificity tyrosine phosphorylation regulated kinase 1B)
- EIF4B (eukaryotic translation initiation factor 4B)
- EN2 (engrailed homeobox 2)
- ENTREP3 (endosomal transmembrane epsin interactor 3)
- EPOR (erythropoietin receptor)
- ERG28 (ergosterol biosynthesis 28 homolog)
- ERLIN1 (ER lipid raft associated 1)
- FBXL12 (F-box and leucine rich repeat protein 12)
- GAR1 (GAR1 ribonucleoprotein)
- GDI2 (GDP dissociation inhibitor 2)
- GRID2 (glutamate ionotropic receptor delta type subunit 2)
- GRIK1 (glutamate ionotropic receptor kainate type subunit 1)
- GRM5 (glutamate metabotropic receptor 5)
- GYS1 (glycogen synthase 1)
- H4C4 (H4 clustered histone 4)
- HBB (hemoglobin subunit beta)
- HEY1 (hes related family bHLH transcription factor with YRPW motif 1)
- HNRNPA3 (heterogeneous nuclear ribonucleoprotein A3)
- HNRNPH2 (heterogeneous nuclear ribonucleoprotein H2)
- HSD17B11 (hydroxysteroid 17-beta dehydrogenase 11)
- IL22RA1 (interleukin 22 receptor subunit alpha 1)
- IPO9 (importin 9)
- ITPK1 (inositol-tetrakisphosphate 1-kinase)
- ITPR1 (inositol 1,4,5-trisphosphate receptor type 1)
- JUN (Jun proto-oncogene, AP-1 transcription factor subunit)
- KAT6A (lysine acetyltransferase 6A)
- KAT8 (lysine acetyltransferase 8)
- LOC100508797
- LSM14A (LSM14A mRNA processing body assembly factor)
- MAIP1 (matrix AAA peptidase interacting protein 1)
- MARS1 (methionyl-tRNA synthetase 1)
- MNAT1 (MNAT1 component of CDK activating kinase)
- MVB12B (multivesicular body subunit 12B)
- NPEPL1 (aminopeptidase like 1)
- OPLAH (5-oxoprolinase, ATP-hydrolysing)
- OXA1L (OXA1L mitochondrial inner membrane insertase)
- PCDH7 (protocadherin 7)
- PDE4DIP (phosphodiesterase 4D interacting protein)
- PHC1 (polyhomeotic homolog 1)
- PKLR (pyruvate kinase L/R)
- PPFIBP2 (PPFIB scaffold protein 2)
- PPP1R14B (protein phosphatase 1 regulatory inhibitor subunit 14B)
- PWP1 (PWP1 homolog, endonuclein)
- REEP4 (receptor accessory protein 4)
- REX1BD (required for excision 1-B domain containing)
- SGF29 (SAGA complex associated factor 29)
- SKP1 (S-phase kinase associated protein 1)
- SLC27A3 (solute carrier family 27 member 3)
- SOD2 (superoxide dismutase 2)
- SORBS3 (sorbin and SH3 domain containing 3)
- SOX11 (SRY-box transcription factor 11)
- SPINK2 (serine peptidase inhibitor Kazal type 2)
- SPPL2B (signal peptide peptidase like 2B)
- SQLE (squalene epoxidase)
- SRC (SRC proto-oncogene, non-receptor tyrosine kinase)
- SRGN (serglycin)
- STX1A (syntaxin 1A)
- TANC2 (tetratricopeptide repeat, ankyrin repeat and coiled-coil containing 2)
- TCF12 (transcription factor 12)
- THAP11 (THAP domain containing 11)
- TP53 (tumor protein p53)
- TRIM13 (tripartite motif containing 13)
- TUBB6 (tubulin beta 6 class V)
- UBE2C (ubiquitin conjugating enzyme E2 C)
- XK (X-linked Kx blood group antigen, Kell and VPS13A binding protein)
- ZNF839 (zinc finger protein 839)
- ZNRF4 (zinc and ring finger 4)
- ZP2 (zona pellucida glycoprotein 2)

Down-regulated or lower (41):
- CYLD (CYLD lysine 63 deubiquitinase)
- CACNA1I (calcium voltage-gated channel subunit alpha1 I)
- ABHD2 (abhydrolase domain containing 2, acylglycerol lipase)
- COL8A1 (collagen type VIII alpha 1 chain)
- BMP1 (bone morphogenetic protein 1)
- PHGDH (phosphoglycerate dehydrogenase)
- CDC16 (cell division cycle 16)
- GAL (galanin and GMAP prepropeptide)
- IL13RA1 (interleukin 13 receptor subunit alpha 1)
- COPS8 (COP9 signalosome subunit 8)
- DYNC2LI1 (dynein cytoplasmic 2 light intermediate chain 1)
- ADRB3 (adrenoceptor beta 3)
- PSG6 (pregnancy specific beta-1-glycoprotein 6)
- CENPC (centromere protein C)
- NR0B2 (nuclear receptor subfamily 0 group B member 2)
- EML3 (EMAP like 3)
- ZNF586 (zinc finger protein 586)
- IGF2R (insulin like growth factor 2 receptor)
- DOCK6 (dedicator of cytokinesis 6)
- BNC2 (basonuclin zinc finger protein 2)
- ENPP1 (ectonucleotide pyrophosphatase/phosphodiesterase 1)
- NRG1 (neuregulin 1)
- IGHM (immunoglobulin heavy constant mu)
- NR0B1 (nuclear receptor subfamily 0 group B member 1)
- CASP2 (caspase 2)
- LILRA2 (leukocyte immunoglobulin like receptor A2)
- APOA1 (apolipoprotein A1)
- HFE (homeostatic iron regulator)
- HSPH1 (heat shock protein family H (Hsp110) member 1)
- LMO4 (LIM domain only 4)
- COPS7B (COP9 signalosome subunit 7B)
- CASP3 (caspase 3)
- ASIC1 (acid sensing ion channel subunit 1)
- KLHL21 (kelch like family member 21)
- MELK (maternal embryonic leucine zipper kinase)
- MMP1 (matrix metallopeptidase 1)
- PTPRC (protein tyrosine phosphatase receptor type C)
- BSPRY (B-box and SPRY domain containing)
- CIB2 (calcium and integrin binding family member 2)
- ACO2 (aconitase 2)
- AKAP7 (A-kinase anchoring protein 7)
